# Down-regulated Soluble Proteins In Hippocampus Of 5 Wk R6/2 Mice PXD004973

Organism: Mus musculus
Source: Enrichr library HDSigDB Mouse 2021
Set type: gene signatures collected for Huntington's disease research
Resource: https://www.hdinhd.org/

Genes (67):
Abhd15, Acp1, Adgrl3, Aoah, Aplp1, Arfgap1, Arfgap3, Arl16, Arpc1b, Asap1, Aup1, Bcar1, Btbd7, Camk2d, Ccndbp1, Cep164, Cept1, Clip1, Dctpp1, Dmac1, Dus2, Eef1d, Esrrg, Fam219a, Fam98a,
Fer, Fkbp1a, Galnt13, Gas6, Golga7b, H3c15, H3c2, H3c6, Hrh3, Isg20l2, Krt23, Lss, Mier1, Mvk, Naa38, Nme6, Nrp2, Nubp2, Pds5a, Pex5l, Pkp4, Plbd2, Plppr3, Pmvk, Prkrip1,
Ptov1, Ralgapb, Rbks, Riox1, Rpa2, Rpp25l, Sh2b2, Skil, Slc39a7, Tnc, Tra2a, Unc13a, Wiz, Ybx3, Ywhae, Zfand2b, Zfyve27
